Gene list: Genes Up-Regulated In Human Granule Cells Vs Basket Cells GSE101912
Species: Mus musculus
Database: Enrichr library HDSigDB Mouse 2021
Study: GSE101912
Set type: gene signatures collected for Huntington's disease research
Resource: https://www.hdinhd.org/

Genes (495):
Arpp21, Cpb1, Tmem150c, Angel1, Dennd11, Abcc12, Edil3, Lrrc37, Flrt3, Nr4a2, Trpv6, C1ql3, Dbnl, Insm1, Prr16, Myoc, Klf10, Ush1c, Adam23, Fgfr1, Meis2, Arhgef7, Krtap27-1, Tent5a, Zbtb10,
Emx2os, Runx1t1, Wipf1, Alg10, Tcf21, Ipcef1, Cbln3, Gpat3, Rnf182, Orc5, Mtcl2, Svep1, Tmem236, Gtf2ird2, Alg13, Krt18, Rttn, Krtap11-1, Map3k13, Prss12, Rspo2, Amer3, Fgf1, Lpp, Arhgap6,
Creb5, Mctp1, Nnt, Nemp2, Avpr2, Dnah11, Oprm1, Kif16b, Fat2, Agxt2, Rnf133, Chgb, Nebl, Stk32a, Slc36a1, Ccno, Mab21l4, Fgf5, Myom2, Trim55, Slc18a3, Slc4a4, Slc22a5, Tmem175, Zfat,
Sptssb, Slc17a7, Rims3, Rnf152, Epsti1, Ubtd2, Fabp7, Zdhhc17, Nap1l5, Elavl2, Robo2, Cracr2b, Cd226, Mrc1, Il6st, Pclo, Sel1l3, Kcnmb2, Dleu7, Samd10, Lgi1, Rtl9, Kcnk9, Mapk4, Tlx3,
Egr4, Stac, Dnajc15, Yeats2, Chn2, Vwc2, Lamc2, Rad51ap2, Trpm3, Rbp3, Shld1, Mettl8, Adgrv1, Slc6a7, Tpp2, Kcnj6, Galnt9, Eomes, Chst12, Cfl2, Rbm20, Barhl2, Col27a1, Dnajc12, Dact1,
Cdhr3, Kcnn2, Aqr, Dcbld1, Sgcz, Bcl2l15, Shroom3, Dhh, Mapk1ip1l, Phldb1, Lrrc1, Kif5c, Sphkap, Tram2, Cdh18, Pax6, Kcna1, Gpr151, Gtf2h2, Vsx1, Net1, Stk10, Gcnt2, Sp100, Cfap97,
Adamts5, Celf1, Chd8, Gtf2f2, Tbc1d8b, Adcyap1, Hspb3, Stard5, Neb, Trabd2b, Slitrk6, Naaladl2, Mkrn2os, Cfap61, Ocln, C1qtnf3, Clvs2, Rspo3, Prag1, Dok6, Kcnj11, Slitrk4, Ttc39c, Mab21l1, Zfand1,
Onecut2, Ccdc88b, Abcd2, Hdhd2, Tprkb, Prdm13, Npsr1, Cables1, Pign, Sidt1, Gprc5c, Gpm6a, Chrd, Apobec4, Snhg8, Klhl8, Vopp1, Paqr8, Kcnc1, Chd7, Nrn1, Btn2a2, Hoga1, Pkp2, Mocs2,
Fbxo25, Erich3, Lrriq3, Oprk1, Zp2, Abca13, Lrrc10, Egflam, Polk, Cbln1, Ankrd6, Medag, Mtnr1a, Cblb, Atoh7, Rfx7, Arsj, Mbnl1, Bdh2, Ccser1, Ankrd26, Eya4, Slitrk5, Gins4, Tent2,
Pyroxd1, Gnai1, Epha4, Lrrtm2, Farp1, Hs3st1, Sox4, Cdh15, Slc2a12, Pcdh9, Nhsl1, Pawr, Slc35b4, Taf4b, Mbnl3, Oprd1, Mgst2, Smim3, Tnks2, Slf1, Ifit2, L1cam, Bicd1, C1qtnf7, Cer1,
Nedd4, Atxn7l3b, Casp12, Mcidas, Spmip1, Kcp, Camkk2, Rfx3, Meltf, Fzd7, Zdhhc22, Lipa, Fbxo8, Zic1, Lig4, Frmd6, Dlg1, Best3, Nus1, Mal2, Cacna2d1, Bmp4, Cldn14, Grm4, Grik2,
Ctnna3, Hgf, Zdhhc23, Slc52a2, Tspan9, Vsnl1, Rel, Mtcl1, Kcnd1, Ablim1, Gabra4, Id4, Fbxl3, Ptx3, Pde1c, Pkib, Cacnb2, Hdac9, Zcchc9, Tmc2, Tram1l1, Lrrc3b, Fgd3, Rbbp8, Pde3a,
Cpa3, Fermt1, Pelo, Marcks, Pgm3, Samd3, Otog, Trim6, Elac1, Prss16, Lmnb1, Orai2, Slc2a13, Cyp39a1, Sap130, Ppp1r9a, Sh3pxd2b, Ccn3, Gabrb1, Mecom, Pdlim4, Pomgnt2, Gprasp3, Prune2, Samhd1,
Adra2a, Kbtbd7, Rpp40, Chrna2, Cobl, Clstn2, Glb1l3, Cys1, Cntnap2, Zbtb17, Cln5, Hbp1, Epdr1, Rnaseh2b, Atp2b4, Robo1, Crym, Hspb7, Afp, Srrm4, Fstl5, Colec10, Bend7, Hebp2, Trib1,
Cacnb3, Dclk1, Cdadc1, Anxa3, Barhl1, Fsip2, Dgkg, Tfdp2, Gprin3, Dkk2, Pter, Sqstm1, Osbpl10, Boc, Trim17, Pgm5, Ptpro, Mx2, Stn1, Nell2, Slc16a9, Gabra6, Syt4, Fam171b, Cfap44,
Alpk2, Ccdc187, Grhl2, St18, Ip6k3, Stat2, Ankrd22, Neurl3, Chodl, Ptprq, Tmx3, Adamts16, Usf3, Samd14, Lrrtm3, Cd84, Socs5, Carmil1, Alx4, Cpb2, Stmn2, Cadps2, Ica1, Klhl33, Mrln,
Hmga2, Susd6, Smad4, Sfmbt2, Pcsk9, Ifit1bl1, Trmt9b, Gpr85, Nav3, Crh, Syt1, Rassf9, Atoh1, Scn2a, Triqk, Foxn2, Cyb5a, Sspn, Met, Cyp2r1, Klf7, Ctnna1, Kctd12, Styxl1, Foxf2,
Arhgef10, Krtap29-1, Ptchd1, Tlcd4, Mrpl19, Naf1, Alox5ap, Sh3pxd2a, Fank1, Cdh10, Igfbp5, Cd180, Galnt5, Tll1, Cers6, Akain1, Phf14, Bdkrb1, Cmtm7, Steap3, Galnt3, Prnd, Erbb4, Usp44, Hmgcll1,
Snrnp40, Gpr52, Rnf217, Rit2, Schip1, Hbs1l, Engase, Tspan33, Adamtsl1, Cavin3, Gpx3, Trdmt1, Snai2, Wdsub1, Mgp, Diras2, Tmem163, Rsu1, Klrd1, Cdk14, Gabarapl1, Sorbs2, Alas1, Lrp2, Ccm2l,
Zbed3, Lurap1l, Cntn1, Chst5, Crtac1, Sybu, Kbtbd6, Etv1, Efcab11, Trhde, Crot, Kcnd2, Lmbrd1, Tnfaip8, Prox1, Scg2, Cflar, Frem2, Wdr91, Phyh
